Set: Gata4 INACTIVATION mouse GSE5298 sample 546
Species: Mus musculus
Database: Enrichr library Gene Perturbations from GEO
Study: GSE5298
Set type: genes differentially expressed after knockdown, knockout, mutation or overexpression of the named gene
Resource: http://www.ncbi.nlm.nih.gov/geo/

Up-regulated or higher (352):
1110002E22Rik, 1600020E01Rik, 2900092N22Rik, 5031426D15Rik, 5930427L02Rik, 9530006C21Rik, A530017D24Rik, Abracl, Acot13, Acta1, Actn2, Aif1l, Ak7, Alcam, Aldoa, Alpk3, Ankrd1, Ano1, Anxa3, Apobec2, Apold1, Arhgef2, Arxes1, Asah1, Atcayos,
Atp13a3, Atp5f1d, Atp5f1e, Atp5mc1, Atp5me, Atp5mf, Atp5mk, Atp5pd, Atp5pf, Atp5po, Atp6v0c, Atp6v0e, AU022434, Bcap31, Bcl6b, Bex1, Bex3, Brk1, Bud31, Carm1, Casq1, Cav1, Ccdc107, Ccn2, Ccnl1,
Cd34, Cd44, Cdh2, Cfl2, Chchd10, Ciao2b, Cinp, Cks2, Cnn2, Col2a1, Col4a1, Col4a2, Cox4i1, Cox5a, Cox5b, Cox6a1, Cox6b1, Cox6c, Cox7a2, Coxfa4, Cpe, Crip1, Crip2, Cryab, Csrp2,
Csrp3, Cst3, Ddah1, Dhcr7, Dkk3, Dmac1, Dusp1, Dusp5, Dynlt1a, E330037M01Rik, Ednra, Efhd2, Egln1, Ehbp1, Ehd4, Elob, Emc3, Emilin2, Eno3, Entrep1, Epas1, Ero1a, Etfb, Fam169a, Fh1,
Fhl2, Fos, Foxn3, Fstl1, Fxyd1, Gapdh, Gata2, Get1, Gltp, Cycs, Gm10221, Gm10268, Gm14419, Gm2897, Gm3373, Gm4076, Gm5526, Gm6402, Gm9790, Gnl3, Gpat3, Gpc4, Gpi1, Gpx8, Grsf1,
Gstp1, H2ac23, Hacd1, Hars1, Hax1, Hcfc1r1, Hey1, Higd1a, Hk2, Hmga1b, Hopx, Ier3, Ift43, Igf2bp2, Itga1, Ivns1abp, Kdelr1, Krt18, Krtcap2, Ldha, LOC100505062, Lratd2, Lrp4, Lyrm4, Map2k1,
Map3k5, Mark2, Maz, Mdh1, Med10, Mfhas1, Mif, Mitf, Morc4, Mrpl11, Mrpl42, Mrps33, Mrps6, Msh6, Msrb3, Mtrr, Myadm, Mybpc3, Myh6, Myh7, Myl1, Myl2, Myl3, Myl6, Myl7,
Myl9, Mylk3, Nap1l4, Ndufa12, Ndufa13, Ndufa2, Ndufa5, Ndufa8, Ndufa9, Ndufb10, Ndufb11, Ndufb4c, Ndufb5, Ndufb6, Ndufc1, Ndufc2, Ndufs3, Ndufs6, Ndufv2, Ndufv3, Necap1, Nexn, Nfyc, Nip7, Nop10,
Nop56, Nploc4, Nr2f6, Nudt3, Osbp, Otud1, Oxsr1, Pacsin2, Paf1, Pakap, Parm1, Pawr, Pdcd5, Pdgfa, Pdk4, Pdpn, Pdxp, Pfdn1, Pgam2, Pgd, Pgk1, Pgm5, Pgrmc2, Phlpp1, Pip4p2,
Pkm, Pln, Podxl, Ppat, Ppil4, Prdx1, Prdx4, Prickle1, Prickle3, Prkg1, Prr13, Psmb3, Psmb6, Psmb7, Psmd6, Ptges3, Pth1r, Pmp22, Rasl11b, Rassf5, Rbm20, Rbm45, Rhobtb1, Rnf126, Romo1,
Rpl13, Rpl14, Rpl14-ps1, Rpl17-ps10, Rpl26, Rpl31-ps12, Rpl31-ps17, Rpl32, Rpl35a, Rpl36, Rpl36al, Rpl37a, Rpl38, Rps10, Rps13, Rps15, Rps18-ps6, Rps26, Rps27rt, Rps29, Rsl24d1, Rsrp1, Ryr2, S100a11, Samd4,
Scamp2, Sdc4, Sdhd, Sec61g, Selenop, Selenow, Sem1, Senp3, Sfxn3, Sgk1, Sipa1l2, Slc16a1, Slc16a12, Slc16a3, Slc25a20, Slc25a46, Slc2a3, Slc35f5, Slco3a1, Slirp, Smpx, Snrpd2, Acat2, Sorl1, Sox7,
Sphkap, Spsb4, Ss18l2, Ssr3, Stk26, Strap, Sucla2, Synpo2l, Tagln, Tbx18, Tbx5, Tceal8, Tcim, Tdg, Tfrc, Thbd, Thbs4, Timm21, Tmed9, Tmem181b-ps, Tmod1, Tnnc1, Tnni1, Tnni3, Tnnt2,
Tomm22, Tpi1, Trim71, Trit1, Tstd2, Ttn, Tuba1b, Ubc, Upf1, Uqcc2, Uqcc5, Uqcrc2, Uqcrfs1, Uqcrh, Vbp1, Vcam1, Vdac2, Vnn1, Vps26a, Wt1, Xist, Ypel2, Ywhaz, Zcchc3, Zfas1,
Zmpste24, Zscan26

Down-regulated or lower (248):
Abcg2, Ywhae, Tubb5, Trp53inp1, Kpna2, Nedd4, Sulf1, Rab6a, Sumo2, Hbb-bh1, Furin, Ddx42, Dhx9, Fam13b, Slc35e3, GM19558, Psmc3, Enc1, Rnf44, Nnt, Morf4l2, Gli3, Sox9, Igfbp5, Col3a1,
Robo1, Ahsa2, Mest, Ei24, Sar1a, GM19420, Dcaf10, Eef1b2, Tmem86a, Cept1, Gm19579, Ifrd1, Ncbp1, Clint1, Hspd1, LOC100505088, Pdcl, Rbm3, Smarcc2, Kbtbd2, Ppp6c, Hmgb1, Gsta4, Cks1b, Sdf2,
Adgrg6, Ddx21, LOC100048552, Fn1, Derl2, Gpc1, Ctbp1, Rack1, Pgam1, Mex3b, Bmper, Rai14, Gcnt1, Ahsp, Rpl3, Ankrd50, Rpl23, Cul4a, Isg20l2, P4hb, 9530068E07Rik, Hp1bp3, Nrep, Tmtc4, Twist1,
Ctnnb1, Snx12, Klhl9, Rbbp7, Cep120, Erdr1x, Ednrb, Ncam1, Tent4b, RAB1, Prss35, Zfp275, Chsy1, Rnf111, Sumo1, Septin2, Foxc2, Ackr3, Anp32e, Dync1i2, Ddx3x, Ctps1, Rap1b, Hbb-y, Fat1,
Igsf3, Midn, Rhoj, Set, Actg1, Rcn1, Actb, Rpl34, Morf4l1-ps1, Rpl4, Mex3c, Prps1, 4833439L19Rik, Rps27, Rpl39-ps1, Ca2, Lrrc8a, Rplp1, Stx12, Hmgn1, Adam19, H19, H3f3b, ADSS, Ckap4,
Rbms1, Hba-x, Rps3a1, LHFP, Ezh2, Fabp5, F2r, Eef1a1, Rdx, Skil, Eif3e, Paip2, Hnrnpa0, Nme2, Hapln1, Tmsb4x, Cnbp, Myo1h, Hnrnpa2b1, Tvp23b, Fth1, Vdac1, Smg7, Hnrnpa3, Rhob,
Hnrnph1, Zranb2, Trim32, Slc71a2, Mrfap1, Tgfb2, Lgals1, Ppp1cb, Rbx1-ps, Eif2s3x, Pdcd4, Kitl, Mtpn, Mecom, Capza2, Sod1, Igf1, Hnrnpk, Zfp26, Pros1, Calm2, Zfp326, Hba-a2, Rps6-ps4, Kdelr2,
Fbn2, Fkbp1a, Erbb3, Slc25a24, Prelid3b, Rpl7a, Postn, Thbs1, Rbm15, D10Ertd709e, D030029J20Rik, Nono, Abce1, Frmd4a, Usf3, Sec23a, Hmgn2-ps1, Cntd1, Golga7, Zbtb39, Tek, Phldb2, Nckap1, Snx18, Ldlrad3,
Fau, Gask1b, Idh1, Tmem68, Ireb2, Cxcr4, Ltbp1, 9430047G12Rik, Anp32b, Tcf12, Wtap, Gm8225, Pdgfra, Vim, Msn, Ugdh, Ptma, Hnrnpul1, Ddx6, Marcks, Rhou, Notch2, Papss2, Serpinh1, Gal,
Asb4, Rpl10, Tnpo1, Gm11847, Has2, Dennd2b, Atp5mc3, LOC100503721, Vcan, Rps23, Rps3, Tmx1, Smchd1, Ppia, Gm5643, GM3601, Mpzl1, Rbbp4, Hnrnpm, Cbfb, Slbp, Vasp, Lef1
